# CPC006 U937 6H-BRD-A41451487-160.0

Organism: Homo sapiens
Source: Enrichr library LINCS L1000 Chem Pert
Set type: genes differentially expressed after treatment with a drug or compound
Resource: https://clue.io/

Up-regulated or higher (65):
- AAGAB (alpha and gamma adaptin binding protein)
- ABCA5 (ATP binding cassette subfamily A member 5)
- ABCA6 (ATP binding cassette subfamily A member 6)
- ACSF2 (acyl-CoA synthetase family member 2)
- ADCY2 (adenylate cyclase 2)
- ADH5 (alcohol dehydrogenase 5 (class III), chi polypeptide)
- AEBP1 (AE binding protein 1)
- ALDOB (aldolase, fructose-bisphosphate B)
- ALG12 (ALG12 alpha-1,6-mannosyltransferase)
- AP3D1 (adaptor related protein complex 3 subunit delta 1)
- APMAP (adipocyte plasma membrane associated protein)
- ARHGAP25 (Rho GTPase activating protein 25)
- ASRGL1 (asparaginase and isoaspartyl peptidase 1)
- BFSP1 (beaded filament structural protein 1)
- C2CD5 (C2 calcium dependent domain containing 5)
- CDC14B (cell division cycle 14B)
- CDH3 (cadherin 3)
- CEP76 (centrosomal protein 76)
- CPD (carboxypeptidase D)
- CYP2E1 (cytochrome P450 family 2 subfamily E member 1)
- CYP2W1 (cytochrome P450 family 2 subfamily W member 1)
- EBNA1BP2 (EBNA1 binding protein 2)
- EIF3M (eukaryotic translation initiation factor 3 subunit M)
- ENPP1 (ectonucleotide pyrophosphatase/phosphodiesterase 1)
- ETS1 (ETS proto-oncogene 1, transcription factor)
- FAM30A (family with sequence similarity 30 member A)
- FZD9 (frizzled class receptor 9)
- GABPB1 (GA binding protein transcription factor subunit beta 1)
- GAPDH (glyceraldehyde-3-phosphate dehydrogenase)
- GPR75 (G protein-coupled receptor 75)
- HACD3 (3-hydroxyacyl-CoA dehydratase 3)
- HLA-DRA (major histocompatibility complex, class II, DR alpha)
- HNRNPH2 (heterogeneous nuclear ribonucleoprotein H2)
- HUNK (hormonally up-regulated Neu-associated kinase)
- IGHM (immunoglobulin heavy constant mu)
- IL5RA (interleukin 5 receptor subunit alpha)
- IPPK (inositol-pentakisphosphate 2-kinase)
- ITGB5 (integrin subunit beta 5)
- JUN (Jun proto-oncogene, AP-1 transcription factor subunit)
- KCNMA1 (potassium calcium-activated channel subfamily M alpha 1)
- KLHL27 (kelch like family member 27)
- LAGE3 (L antigen family member 3)
- MPZL1 (myelin protein zero like 1)
- MTCL1 (microtubule crosslinking factor 1)
- NEUROD6 (neuronal differentiation 6)
- NPDC1 (neural proliferation, differentiation and control 1)
- NPHP4 (nephrocystin 4)
- NSDHL (NAD(P) dependent 3-beta-hydroxysteroid dehydrogenase NSDHL)
- PCMT1 (protein-L-isoaspartate (D-aspartate) O-methyltransferase)
- PHKA1 (phosphorylase kinase regulatory subunit alpha 1)
- PLCE1 (phospholipase C epsilon 1)
- PPIA (peptidylprolyl isomerase A)
- SLC25A13 (solute carrier family 25 member 13)
- SLC27A3 (solute carrier family 27 member 3)
- STX1A (syntaxin 1A)
- TAF4 (TATA-box binding protein associated factor 4)
- TBC1D1 (TBC1 domain family member 1)
- TMEM230 (transmembrane protein 230)
- TSKU (tsukushi, small leucine rich proteoglycan)
- XK (X-linked Kx blood group antigen, Kell and VPS13A binding protein)
- ZNF783 (zinc finger protein 783)
- ZNF79 (zinc finger protein 79)
- ZNF821 (zinc finger protein 821)
- ZNHIT2 (zinc finger HIT-type containing 2)
- ZNHIT6 (zinc finger HIT-type containing 6)

Down-regulated or lower (68):
ABHD6, ANKRD36BP2, APOBEC3A, APOE, ARHGAP15, ARHGAP35, ARID3B, ARMH3, ASAP3, ASIC2, ATG12, ATP2B2, ATXN7L1, AZI2, BCLAF1, CAPNS1, CASP1, CASP6, CAST, CBR3, CCDC40, CDC25B, CDC45, CDC5L, CDK19,
CERS4, CHAT, CHMP6, CNNM3, CNOT8, COG7, CYP3A43, DHRS2, EDA2R, EFCAB11, EHD1, EIF1AX, ENOPH1, EPAS1, EPS15, ETHE1, GAR1, GATA3, GPR22, HADHB, HCG4B, HEMK1, IGF2R, IKBKB, IL1R1,
KCNJ5, LDB3, NOTCH1, OPLAH, PLXNA1, PPIL2, PRKACA, PTPRK, RMC1, RNMT, RPL18, SGCB, SIKE1, SLC22A1, SLC3A2, SSTR3, TFEB, TICAM1
